Organism: Mus musculus
Source: Enrichr library RNAseq Automatic GEO Signatures Mouse
Set type: genes differentially expressed between conditions of a GEO RNA-seq study

Up-regulated or higher (250):
1700012B09Rik, 4930444P10Rik, Acss1, Acta2, Adamts18, Adcyap1, Adgre1, Adgre5, Adora2a, Ahnak, AI607873, Ak7, Akr1c19, Aldh1l1, Anxa2, Anxa3, Apcdd1, Aqp1, Arhgap22, Arhgdib, Arsi, Arx, Atp1a2, Bfsp1, Bfsp2,
Bhlhe23, C1qb, C3ar1, Calb1, Capn3, Cartpt, Cbln1, Ccdc3, Ccl2, Ccl9, Ccn2, Ccnd2, Ccr1, Cdh1, Cdkn1c, Cdo1, Cfap52, Cfap65, Chrng, Cimap3, Cldn11, Clmn, Clu, Cntn2, Cntnap4,
Col4a1, Col4a2, Cryaa, Cryab, Cryba1, Cryba2, Cryba4, Crybb1, Crybb3, Cryga, Crygb, Crygc, Crygd, Cryge, Crygf, Crygn, Crygs, Ctss, Cx3cr1, Cyp2j9, Cyp4v3, Cyth4, Dapk2, Dlk1, Dlx5,
Dmrta2, Dock2, Drc7, Ebf2, Ecrg4, Ecscr, Edil3, Efhd1, Egfem1, Eng, Enpp1, Esam, Esm1, F13a1, Fam163a, Fam174b, Fcgr2b, Fgfr3, Folh1, Folr1, Folr2, Foxf2, Foxs1, Galnt14, Gap43,
Gas7, Gbp8, Gcg, Gdf10, Gdpd2, Ggt5, Gja3, Gja4, Gja8, Gje1, Gm20637, Gm5069, Gm5089, GM9747, Gna14, Gna15, Gper1, Gpr156, Gpr160, Grap, Grifin, Gstp2, Gsx1, Hacd4, Helt,
Hmgcs2, Hrk, Hsf4, Htra3, Igfbp7, Igfbpl1, Inpp5d, Insc, Itpkb, Kcnj12, Kcnk10, Klf2, Klhl14, Klhl6, Laptm5, Lgals3, Lgals9, Lgi2, Lhx5, Lilrb4b, Lim2, Lmo3, Loxl1, Lpar1, Lratd1,
Lrrc66, Lxn, Lyn, Lyve1, Masp1, Mb, Mgp, Mip, Mlc1, Mllt11, Morn5, Moxd1, Mrc1, Ms4a6b, Ms4a6d, Msr1, Mt3, Myl9, Mypn, Nckap1l, Neurod2, Nhlh1, Nid1, Nos3, Ntn1,
Ntrk2, Ogn, Osbpl5, Otp, Pam, Paqr8, Pdlim3, Pid1, Pitx3, Pkd2l1, Pla2g4a, Pla2g7, Plekha6, Prdm12, Prrx1, Prss56, Ptpn6, Rapgef3, Rfx4, Rgs10, Rnf135, Robo4, Rspo1, Rspo3, S100a4,
S1pr3, Samd3, Cd36, Schip1, Sec14l3, Selenop, Sfrp1, Sfrp2, Sp5, Sgk1, Sh3tc1, Sim1, Slc13a3, Slc14a2, Slc16a12, Slc18a2, Slc39a12, Slc40a1, Slc7a8, Smoc2, Sox1, Sox17, Sox21, Sp140, Sparc,
Spi1, Sst, St8sia1, Stab1, Stat4, Steap1, Tbr1, Tek, Tent5c, Tie1, Tmem204, Tmem267, Tmem40, Tmprss3, Trpm1, Tub, Unc5b, Uncx, Usp18, Vit, Vwa5b1, Wls, Wnt7b, Zbtb8b, Zic4

Down-regulated or lower (250):
AA623943, Acot11, Adam12, Adamts15, Adgra2, Akap19, Alg13, Angpt1, Ap5s1, Arhgap10, Arhgef26, Arhgef3, Ass1, Rad54l, Aurka, Aym1, Bard1, BC030867, BC064078, Bccip, Birc5, Bub1, Bub1b, C1ql4, Ccdc187,
Ccdc60, Ccna2, Ccnd1, Ccnf, Cdc25c, Cdca7l, Cdca8, Cdkn3, Cdon, Cenpp, Cenpv, Cep152, Cgn, Chaf1a, Chd1l, Chek2, Chodl, Chst11, Chst3, Cnksr3, Col2a1, Col4a4, Col9a1, Crb1, Ctdspl,
Cxcl12, Cxcl16, Cyp39a1, Dapl1, Ddit4l, Ddx11, Dhfr, Dio3, Dmc1, Dnajc9, Dnmt1, Dsn1, Dusp16, Ehd2, Eln, Ercc6l, Esco2, Espn, Etv4, Etv5, Exo1, Fam184b, Fam81a, Fanci, Fbln2,
Fbxl14, Fbxo5, Fgf15, Fgf3, Fgf9, Fhip1a, Fignl1, Foxd2, Foxi3, Frem1, Frmd7, Frmpd1, Fxyd1, Fzd5, Gabre, Gcnt4, Gins3, Gldc, Gli1, Gli2, Gm12161, Gm18180, Gm21960, Gm2316, Gm5898,
Gm6161, Gm6501, Gm9775, Gm9821, Gpsm2, Grhl3, Grik3, Hat1, Haus1, Hdac1-ps, Hes2, Hjurp, Hkdc1, Hs3st4, Htr1d, Id1, Idi1, Insig1, Irx5, Jcad, Kdr, Kif11, Kif18a, Kif18b, Kif4,
Klf9, Kntc1, Krt15, Krt19, Krt73, Lactbl1, Ldlr, Lgi4, Lig1, Lonrf3, Lrrc4c, Lrrfip1, Lrrtm1, Lsr, Mad2l1, Mcm10, Mcm4, Mcm8, Melk, Msln, Myh14, Myh3, Mylpf, Ncapd2, Ncaph,
Ndc80, Neurog1, Nmbr, Nqo2, Nr2e1, Nr3c1, Nr3c2, Nsl1, Nt5dc1, Nup62cl, Nusap1, Orc1, Pask, Paxip1, Pclaf, Pcna, Pde7b, Pdzrn3, Piezo1, Pip5k1b, Pir, Pkp4, Plekhm3, Plscr4, Polh,
Popdc1, Popdc3, Prim1, Prim2, Prps2, Psrc1, Pmp22, Rad51ap1, Rasef, Recql4, Rmi2, Rnaseh2b, Rnf144b, Rnf168, Ror1, Rrm1, Rrs1, Sarnp, Sdk2, Septin8, Sgo1, Six6, Ska3, Slc13a4, Slc16a2,
Slc25a13, Slc26a7, Slc35g1, Slc43a1, Slc6a2, Smtn, Sorcs1, Sowaha, Sox8, Spag5, Spc25, Spice1, Spink2, Spon1, Spry2, Spry4, St14, Stard4, Steap3, Stil, Sulf1, Tacc3, Tamalin, Tbx3, Tex16,
Tgif1, Ticrr, Tjp2, Tmem132b, Tmpo, Tnfaip6, Top2a, Topbp1, Traip, Trib1, Trmt9b, Troap, Ttk, Uhrf1, Usp1, Ust, Utp14b, Vsx2, Wdr62, Wipi1, Zfp125, Zfp36l2, Zfp704, Zhx2, Zranb3

Gene set: Lim Homeodomain Lhx2 Vertebrate GSE75889 1
Study: GSE75889
